Organism: Homo sapiens
Source: Enrichr library LINCS L1000 Chem Pert
Set type: genes differentially expressed after treatment with a drug or compound
Resource: https://clue.io/

Up-regulated or higher (126):
INVS, ZWILCH, TBC1D31, UBE2C, BCR, ABCD3, PWP1, CFH, HIF3A, PHKB, RNF39, GTF2H2B, ALDH1B1, ARHGAP33, HNRNPH3, ZNF148, DRD3, TPI1, RNGTT, NOS2, COL1A1, EPB41L3, C11orf71, NUSAP1, KCNJ1,
PRCP, ADAMTS12, CHMP1B, ASPA, FZD3, TMEM106C, CENPS, DHTKD1, RAP1GAP, CNPY2, FOXF1, AKR1B1, SMYD3, EYA2, CALU, ABLIM1, KCNK1, ATXN10, ZSWIM1, RAD50, AURKA, ADCYAP1, LOXL3, EMC7, IKBKE,
EHD1, MYOZ2, ARHGAP28, NOS3, EDA, LILRA6, H2BC4, SGF29, RNF34, ACSF2, ARID5B, GRIN2A, ZSCAN5A, EPS15, NPR2, SYK, EDEM3, TSKU, CPEB3, C6orf62, NOX4, BIN1, JPT2, TCP10L3, CLDN7,
KIRREL1, KIR3DL1, CARMIL1, KCNK10, CHD8, ASAP2, NPR3, ZWINT, DHRS7, LAP3, BICD1, TRAPPC3, HNRNPAB, ETF1, CORIN, H2AC11, PKP3, NPM1, CACNG5, AP2S1, EYA1, SEC61B, GPR107, ITGA2B, ABHD2,
CCND2, AMDHD2, CD6, UBQLN2, AQP1, ATP5F1D, ATP1A1, SUB1, GOLGA1, CCDC59, AGO2, RAD51C, DPM2, ATP2B1, CEP83, ATF1, APOE, TNK2, CRHR2, HNF4G, NHLRC2, TBXA2R, HIPK3, ATP11A, H4C4,
NABP1

Down-regulated or lower (67):
RECK, BAIAP3, CD4, STAT5B, BABAM2, CACNB2, KPNB1, HBQ1, CENPC, LYRM1, PPOX, DICER1, PARM1, CAT, MVB12B, GNAT1, ATP2B3, HFE, MAP2K2, PRPF18, PHGDH, KDR, FZD9, MAPKAPK2, KNG1,
FOXN1, NREP, DALRD3, CHIC2, KLF9, MELK, NUS1P3, ARID4B, ANK2, ABI2, JMJD7, RNPS1, BNIP3L, KLHL27, REEP4, CD3G, FRMPD4, CCN2, SLC75A1, LPGAT1, RREB1, NBR1, GABRR2, TCF20, PKLR,
NPEPL1, ARL3, TMEM109, IGFBP6, APRT, EML3, SLC27A3, MT1G, MTMR7, PTPN21, LIMK2, BSPRY, CEBPB, IL6, BIN3, ABCG1, ASPN

Gene list: CPC003 PC3 6H-strophantine octahydrate-10.0
